CPC006 NCIH2073 6H-sirolimus-10.0
Homo sapiens, Enrichr library LINCS L1000 Chem Pert

Set type: genes differentially expressed after treatment with a drug or compound
Resource: https://clue.io/

Up-regulated or higher (75):
ABI2, ADCY1, ADCYAP1, ALDOB, ALG12, AMDHD2, ARFIP1, ARHGAP33, ASGR2, ASPN, ATF4, ATG5, ATOSB, ATP2B1, ATP6V0A1, ATP6V1E1, AURKA, BABAM2, BIRC3, BRCA2, BTBD2, C11orf71, C5, CACNG4, CACNG5,
CAPN1, CBLL1, CCDC59, CCT8L2, CDC14A, CETN2, CLDN18, CLEC7A, CTSE, DACT1, DHX9, DNAJC6, EHD2, EIF5A, EPS15, GLP2R, GRM4, HBB, IER3IP1, KIF15, KLF3-AS1, LAP3, LGI1, LOX, ME2,
MTMR1, NOX1, NPAS1, NPHP4, NPM1, OAZ2, OR10J1, PGGHG, PIGV, POLR2E, PRCP, PTGDR, PTGES, RUVBL1, SCYL3, SHTN1, SLC1A4, SLC5A6, SORBS3, TCF12, TRIM13, UBQLN2, ULBP1, XK, ZNF862

Down-regulated or lower (63):
- ANK2 (ankyrin 2)
- INPP1 (inositol polyphosphate-1-phosphatase)
- BMP7 (bone morphogenetic protein 7)
- ESRRA (estrogen related receptor alpha)
- CDHR1 (cadherin related family member 1)
- FCMR (Fc mu receptor)
- OSGIN1 (oxidative stress induced growth inhibitor 1)
- ANKHD1 (ankyrin repeat and KH domain containing 1)
- PLXNA1 (plexin A1)
- LMX1B (LIM homeobox transcription factor 1 beta)
- POLD4 (DNA polymerase delta 4, accessory subunit)
- NUP62 (nucleoporin 62)
- AGPAT3 (1-acylglycerol-3-phosphate O-acyltransferase 3)
- SPPL2B (signal peptide peptidase like 2B)
- AGPAT4 (1-acylglycerol-3-phosphate O-acyltransferase 4)
- BSPRY (B-box and SPRY domain containing)
- CORO1A (coronin 1A)
- ALX3 (ALX homeobox 3)
- SH3BP5 (SH3 domain binding protein 5)
- GATA4 (GATA binding protein 4)
- NPR2 (natriuretic peptide receptor 2)
- AKR1C3 (aldo-keto reductase family 1 member C3)
- A1CF (APOBEC1 complementation factor)
- DIRAS3 (DIRAS family GTPase 3)
- TMEM97 (transmembrane protein 97)
- ERAP1 (endoplasmic reticulum aminopeptidase 1)
- SOD2 (superoxide dismutase 2)
- ANGPT2 (angiopoietin 2)
- ERGIC3 (ERGIC and golgi 3)
- CDC42BPA (CDC42 binding protein kinase alpha)
- DDX17 (DEAD-box helicase 17)
- CARMIL1 (capping protein regulator and myosin 1 linker 1)
- RPL18 (ribosomal protein L18)
- BZW1 (basic leucine zipper and W2 domains 1)
- ERLIN1 (ER lipid raft associated 1)
- XBP1 (X-box binding protein 1)
- BNC2 (basonuclin zinc finger protein 2)
- CHIC2 (cysteine rich hydrophobic domain 2)
- SPINK2 (serine peptidase inhibitor Kazal type 2)
- GAPDH (glyceraldehyde-3-phosphate dehydrogenase)
- CRYGC (crystallin gamma C)
- NPC1 (NPC intracellular cholesterol transporter 1)
- BIRC7 (baculoviral IAP repeat containing 7)
- KCNJ12 (potassium inwardly rectifying channel subfamily J member 12)
- GPR153 (G protein-coupled receptor 153)
- RNASEH2A (ribonuclease H2 subunit A)
- ATP5MJ (ATP synthase membrane subunit j)
- AQP1 (aquaporin 1 (Colton blood group))
- CD4 (CD4 molecule)
- IARS2 (isoleucyl-tRNA synthetase 2, mitochondrial)
- CDK10 (cyclin dependent kinase 10)
- CLDN7 (claudin 7)
- B3GALT1 (beta-1,3-galactosyltransferase 1)
- PLP1 (proteolipid protein 1)
- CRYGA (crystallin gamma A)
- PPWD1 (peptidylprolyl isomerase domain and WD repeat containing 1)
- RFPL2 (ret finger protein like 2)
- KCNK5 (potassium two pore domain channel subfamily K member 5)
- API5 (apoptosis inhibitor 5)
- ART1 (ADP-ribosyltransferase 1)
- FDFT1 (farnesyl-diphosphate farnesyltransferase 1)
- INAVA (innate immunity activator)
- ATP2C1 (ATPase secretory pathway Ca2+ transporting 1)
